Gene list: facioscapulohumeral muscular dystrophy DOID-11727 human GSE36398 sample 673
Species: Homo sapiens
Database: Enrichr library Disease Perturbations from GEO
Study: GSE36398
Set type: genes differentially expressed in disease samples or models against controls
Resource: http://www.ncbi.nlm.nih.gov/geo/

Up-regulated or higher (386):
PLEKHA1, CD9, GSTM1, LOC1720, ANXA1, KDM5D, TIMP2, DOCK11, TTTY10, ADIRF, TRIM48, BHLHE40, ENPEP, SLFN5, CPED1, CAB39L, COL6A6, ASB4, TMEM176A, C7, AOX1, SNORD116-18, CIART, COL3A1, SNORD36B,
TFPI, UCP2, COL1A1, ADGRL3, UTY, MPEG1, KCTD16, NNMT, CD24, CNTN4, SLC38A4, ZNF233, HACD4, ID2, GPC6, CPA3, OMD, GDA, TRAF1, SFRP4, GGTA1P, GRB14, C1QB, LRRC8B, CBLN1,
CD14, SNORD115-25, UGT2B17, COL6A3, USP9Y, TRIM38, P2RY14, CNTNAP3, ERAP2, PCDHA5, ITGB3, GPR32, ECRG4, FHL5, PCDH18, PDGFRB, TGFBR2, SNORD113-4, MAML3, COL14A1, SPRR2B, PODN, KLRK1, C1QTNF3-AMACR, SNORD113-3,
SNORD116-6, TAGLN, MFAP5, CYP1B1, CTSS, PPDPFL, LOC100288884, S100A10, STATH, MERTK, CD44, TUBA1A, FST, GCA, CHURC1, FMNL2, TXLNGY, NTRK2, SNORA38B, ADA, SERPINB8, FLNA, SLC10A5, FLJ45950, EBF2,
FCER1G, BEST3, TNXB, SNORD50A, C2, CFHR1, SGCE, MYOF, TTTY14, SNORD116-28, PSG6, ANKRD20A1, MS4A6A, CMKLR1, ZNF845, SDCBP, CD163, TPPP3, ADAMTS9, EFEMP1, FCGR2B, EDNRA, NCKAP1L, PRUNE2, IQGAP2,
RNF138, RIMKLB, EPB41L3, RPS4Y1, ZNF334, MTX2, CMAHP, APOBEC2, OR3A3, OGN, THBS3, GPNMB, MIR206, MRC1, KLRC4, SRPX2, ABRA, MIR133B, CA14, SNORA16A, LMO3, TMEM71, BTLA, CCDC144BP, CD55,
ASPN, LY75-CD302, ZNF578, EIF1AY, HMGCS2, IQGAP1, CPE, POSTN, ALDH1L2, ZNF585B, OSBPL3, DPP4, CSPG4, NOB1, PAMR1, DPT, CARD6, LDHC, SAMD9L, CYBB, SDC2, CD47, MYH8, LOC646513, SCN9A,
IL32, TMSB4XP6, ACTC1, FOLR2, KY, NPL, CCDC18, PDLIM5, CLVS2, OLFML1, ARMCX4, FGL2, BTG2, PLPP1, ARHGAP28, SNORD47, MYH1, F13A1, PDGFRA, COL1A2, PIK3R3, IRX3, ABI3BP, SNORA14A, FABP7,
PTGIS, ALMS1P1, CP, C1R, SUSD1, SULF1, LOC100287934, MGC24103, LRRC17, ATRNL1, NID1, MR1, CALCRL, SCARNA4, MGP, LOC100128175, IL33, VTRNA1-1, LINC00311, RFX3, MIR24-2, EFL1P1, CD99, TACC1, AKR1C3,
SLC41A2, LRRC37A3, MAN1A1, IGF1, GFRA2, SLC38A11, CD53, LOX, FOS, EMP1, PDE5A, RNU5B-1, MS4A7, NOVA1, SVEP1, GRIA2, SNORD50B, PLTP, ADH1C, ATG10, RPP14, CD248, COL12A1, CHST15, ZNF418,
SLA, DAB2, ZBED8, SERTAD3, HP, TMT1A, FNDC1, ACTG2, ORM2, ZNF329, SNORA73A, CFAP107, LOC100034248, MS4A4A, LPAR1, SNORA10, POM121L2, SPTY2D1, GPX8, CCDC112, MYADM, LRRC7, DCLK1, MMP2, CALD1,
ZNF667-AS1, CNN1, NR4A1, DDX3Y, SF3A3, PRG4, MIR198, TLDC2, RAB8B, PRR32, CSF1R, CTSK, PTPN13, PLA2G2A, PER2, MYF6, GASK1B, ASPA, MAGEC3, FBLN5, CIB2, SNORD115-41, MYH11, SELENOP, C6,
LINC01699, SNORD25, MFAP4, ZNF204P, SNORD114-2, DDAH1, FLJ36840, ZNF430, OSTN, LGMN, IGFBP7, CLIC4, OR5M10, LRRC37A, ACTN4, METTL21EP, SNORD45B, C3, SNORD116-2, KLF7, FCGR2A, SNORD58A, CFH, FN1, NOX4,
SNORD115-23, MEDAG, TGFBI, CCL13, PDK4, NPNT, C3AR1, WNT5A, NT5E, FBLN1, SHISA3, RNU5D-1, LRRC37A4P, ALOX5AP, SNORD116-12, DAAM2, TDP2, FBN1, PDE11A, ARPC1B, DUSP1, APOL4, RNASE1, RERGL, IRF8,
CCDC80, NCF2, SNORD116-25, SNORA60, CHL1, LYVE1, PELI1, SNORD20, UCP3, TC2N, KCTD10, OR10H2, ZNF273, ZNF844, CYBRD1, LOC157740, GXYLT2, DSTNP2, MARCO, ZFY, VCAN, MIR95, LINC02901, HPGDS, MAMDC2,
FGD5, VIM, ASS1, GLIPR2, UGT3A1, MIR145, CISH, EDIL3, RFX7, SNORD116-1, PCOLCE2

Down-regulated or lower (214):
TMT1B EPCIP-AS1 ISY1 APLNR WNT4 ADHFE1 PRKCA FLJ13744 OR6C65 GDNF SNORD78 SLC16A7 SNORA71A OXCT1 IGSF11 GPLD1 PLCD4 RSPO3 ABCG1 NREP GOLGA6C SPMIP2 SPNS1 C5orf63 NIPAL1
GAPDHS SLC2A12 ZNF404 MT2A BDH1 ALDH2 PPP1R3B HBZ FRZB IL18 PTTG2 TMEM120B DGAT2 TMCC3 BICD1 HS6ST2 CSNK1A1P1 LBP TERC C20orf203 PLA2G10 DTX2 FGF10 LOC151121 POPDC2
CX3CR1 BEND6 KRT23 CENPV MT4 HSP90B2P PRXL2A CPS1 GNAL PDLIM1 OR10K2 TFDP2 TYRP1 HBB GSDMC HK2 LOC442132 PFKFB2 SH3BGR ALAS2 QPCT KCNB1 SIM1 TBC1D1 ANKRD1
LOC652276 PVALB IGFN1 SMS BHMT2 CHAF1B FGF7 RYR3 ALB PENK HES1 PMEL DDN PSG2 MT1X TMEM229A DGCR6 HMGB3 H2AC11 GAB2 ELOVL2-AS1 GNPNAT1 IGBP1 ADAMTSL5 TLR6
ADGRG7 LINC00328 HFM1 MRPS33 DKK4 LHX8 DUSP26 EXTL1 LOC100049716 SLC1A4 SET PACRG TAS2R43 ARHGAP11A NKAPL DCT GATM CASP9 TUBB1 MSS51 FAM167A-AS1 GAGE2E LOC440173 OR52I2 LINC00299
FANCE LONRF3 LINC00312 BDNF CALML6 PPP1R1C LOC100134868 HOMER3 HLA-DRB4 FEZ2 IDI2 GBA1LP IFT81 HBEGF TCN1 CCR3 RNU4-1 LINC00314 LYZL2 MLF1 AADACL3 OPN1MW OR51I2 LRP12 SGK1
ZNF487 HBA1 DIO2 EPCIP CALHM5 TPRG1 BARD1 AGTR2 SLC44A5 GOLGA6B TOP2A SEMA3C THAP11 LONRF2 FAM78A DEFB129 NUAK1 HACD1 TOGARAM2 UNC13C MX1 LINC00917 HTR2A NPY4R SERPINA1
KLKB1 RNU5E-1 TPPP2 OR4F29 GPT2 PIK3R1 OR52K3P LRRN1 APOB HLA-DRB1 AFP G0S2 KCNJ11 RIPOR2 THRSP RTN3 ZNF385B DHCR24 PPP1R3C DPYSL3 NEIL3 UBA2 METTL21C HSPA1L PSG3
MSTN OR4C11 GLYAT SUV39H2 GOLT1A ENC1 NQO2 TMEM120A RBP4 CFAP61 ZRANB3 PAIP2B HPD ELOVL6
